Silenced gene: PCDHB8
Species: Homo sapiens
Database: CM4AI KOLF21J CRISPRi Gene Perturbation Atlas, Harmonizome

Up-regulated genes (349):
ABCA12, ACTA2, ACTR3, ADAM33, ADCYAP1R1, ADGRG3, ADH4, ADH6, ADPRHL1, ALDH1A3, ALPK1, AMOTL2, AOC3, APOLD1, ARID5B, ARMC8, ARRDC4, ATOH1, ATRIP, B3GNT4, BAG1, BCAN, BCL3, BEAN1, BEGAIN,
BIK, BMAL1, BOLA1, C18orf63, C2, C22orf15, C2orf15, C6orf163, CA2, CAMK2B, CARD14, CASKIN1, CAT, CATSPERD, CATSPERT, CCDC152, CCDC159, CCDC7, CD72, CD80, CDCA5, CDH18, CDH5, CDH9, CDKL2,
CDR2L, CERS3, CFAP100, CFAP119, CFAP126, CFAP418, CFAP90, CHRM2, CHTF8, CIMIP2C, CLCNKA, CMKLR1, CMYA5, CNGA4, COG1, COL24A1, COL28A1, COL5A3, COQ6, CPD, CR2, CRAT, CSDC2, CSRP2, CST5,
CTDSP1, CWF19L1, CYP2R1, CYP3A5, DAGLA, DENND2D, DENND3, DHRS2, DNAJB2, DNAJC22, DPPA5, DPYD, DRP2, DUSP19, ECEL1, ECRG4, EGR2, EIF4ENIF1, ELMO3, EOMES, EPHA5, ERVW-1, ESR1, F10, FAM162B,
FAM178B, FAM209B, FASTK, FGD5, FGF4, FMO5, FNDC1, FNDC4, FNDC5, FOXD3, FOXO1, FRMD4B, FRMPD1, FZD6, GBA1, GBGT1, GDF5, GDPD4, GIGYF2, GMPR, GP6, GPAT4, GPATCH3, GPR12, GPR157,
GPRC5A, GRM1, GSG1, GSG1L, GTSF1, H2AC14, H4C11, H4C12, H4C2, HCK, HERPUD1, HIRA, HNRNPA1L2, HNRNPM, HSPA5, IFI6, IL12RB2, IL6R, INSIG1, INTS9, ITGB4, KANK4, KBTBD12, KCNA5, KCNJ11,
KCNK9, KCP, KDM2B, KDM3A, KLHL35, KLK10, KYNU, LDHAL6B, LDHD, LEKR1, LEMD3, LETM2, LOX, LPCAT2, LRRC38, LYPD5, LYPD6, MANF, MAPK12, MCM3, MCM6, MCMDC2, METTL24, MGAM, MISP3,
MMUT, MNMIP1, MOB2, MOSPD3, MPPED1, MPZL2, MRPL36, MRPL53, MSH3, MSR1, MSS51, MYD88, NABP1, NACA, NAGPA, NANOGP8, NBPF8, NDUFV2, NEMP2, NEURL4, NFIX, NHLH1, NOXA1, NPNT, NPY,
NRBP2, OPRM1, OSBPL8, PACRG, PAH, PAK5, PAQR6, PCDHA11, PCDHB15, PCDHGA8, PDGFRL, PDHA1, PDK2, PDK4, PDS5A, PGAP3, PGLYRP1, PHLDA3, PKHD1L1, PLA2G15, PLEK2, PLXNA2, PNMA3, PPARGC1A, PPP1R9B,
PROB1, PROM2, PRPF38A, PSMC5, PSMD10, PTCH2, PTGFR, PVALB, PYDC1, RAB3IL1, RAB9B, RAC2, RACK1, RAPSN, RARB, RASGEF1C, RBM20, RBM41, RCAN1, RCSD1, REC114, REEP4, RHD, RHOT2, RNF208,
RNPEPL1, RSPH4A, RYR1, S1PR3, SAMD10, SCARB2, SCARF1, SCIMP, SCN2A, SCT, SDF2L1, SEMG1, SERTM2, SH2D5, SH3RF2, SIX1, SLC10A1, SLC25A18, SLC2A5, SLC30A3, SLC47A2, SLC4A10, SLC52A2, SLFNL1, SLIT1,
SMIM24, SMOC1, SMPD1, SMTNL2, SNAI1, SNAP91, SPATA22, SPINK1, SPMIP2, SPOCK2, STAT5A, STRIP2, STYXL2, SULT1A3, SUMO4, SUSD4, SV2C, SYNM, SYT9, TBC1D10A, TCL1A, TEK, TEX264, TGFA, TGFB3,
THUMPD2, TINAGL1, TMEM139, TMEM198, TMOD4, TNFRSF18, TNK1, TNMD, TNRC18, TPM4, TRAP1, TRIM17, TRIM77, TRPM2, TSPEAR, TSSK6, TTYH2, UBAC2, UBXN11, UGT2B11, VASN, VENTX, VPREB3, VSTM5, WAS,
WBP2NL, WDR31, WDR46, WDR81, WDR90, WIF1, YAF2, ZCCHC18, ZNF20, ZNF200, ZNF221, ZNF230, ZNF296, ZNF311, ZNF316, ZNF343, ZNF492, ZNF501, ZNF524, ZNF550, ZNF610, ZNF829, ZSCAN31, ZXDB
